Organism: Homo sapiens
Source: Harmonizome dataset CMAP Signatures of Differentially Expressed Genes for Small Molecules
Set type: small molecule perturbation
Association: gene-small molecule associations by differential expression of gene following small molecule perturbation
Measurement: gene expression by microarray

Increased expression (100):
STAT2, BTF3P11, PRR5, RGS12, CDY1, AQP3, DOK4, HIC2, DRICH1, LCAT, EFNB1, UGT2B15, NCAPH2, IFI44, ANGPT4, TBKBP1, PTMS, LHFPL2, PCSK6, DUSP26, CLCN7, IL33, SOSTDC1, NR4A2, PIP5K1A,
SRRT, LOXL3, TBL1X, DSG3, MCF2L, ARID3A, PAIP2B, MMP16, NUDC, TGFBR1, PTP4A1, GNG3, CD1C, PTHLH, PRO2964, GK, AGT, BLZF1, FLJ11710, CD55, ACSM3, ATP2B4, TGFA, HS6ST1, ITGB8,
LMO1, PARP11, FGF8, GPR85, CD58, F5, PDE4D, ZNF268, LOC57399, IL11, NCR2, PTGES, LAIR2, ABCA1, ANKZF1, MAP7, STC1, EYA4, PDE5A, HRG, CLBA1, DUSP1, RHOT2, TMPRSS4, DMBT1,
WSB1, DNASE1L3, DTX3, UBA7, FUT3, GHRHR, ANGPTL4, CLCA2, REL, PAX4, SCARB1, ISG20, ITPR1, CEP152, ZBTB17, CYP2J2, FCGR2C, IL18R1, MEF2D, ASCL1, HNRNPH1, PLD1, OAS1, ODAD2, PDE10A

Decreased expression (98):
- ABCA3 (ATP binding cassette subfamily A member 3)
- ACTR3B (actin related protein 3B)
- ADAMTS3 (ADAM metallopeptidase with thrombospondin type 1 motif 3)
- ADRB2 (adrenoceptor beta 2)
- ATP1A3 (ATPase Na+/K+ transporting subunit alpha 3)
- AXIN1 (axin 1)
- BSPRY (B-box and SPRY domain containing)
- CASS4 (Cas scaffold protein family member 4)
- CBLIF (cobalamin binding intrinsic factor)
- CCDC85C (coiled-coil domain containing 85C)
- CCN2 (cellular communication network factor 2)
- CDK3 (cyclin dependent kinase 3)
- CIAO3 (cytosolic iron-sulfur assembly component 3)
- CLCN5 (Cl-/H+ antiporter 5)
- CLCN6 (Cl-/H+ antiporter 6)
- CLDN15 (claudin 15)
- CNN1 (calponin 1)
- CNTNAP3B (contactin associated protein family member 3B)
- CPA4 (carboxypeptidase A4)
- CPLANE1 (ciliogenesis and planar polarity effector complex subunit 1)
- CYP7B1 (cytochrome P450 family 7 subfamily B member 1)
- DDX31 (DEAD-box helicase 31)
- DGCR11 (DiGeorge syndrome critical region gene 11)
- DNM3 (dynamin 3)
- ETNK2 (ethanolamine kinase 2)
- EXD3 (exonuclease 3'-5' domain containing 3)
- FAM53B (family with sequence similarity 53 member B)
- FGF23 (fibroblast growth factor 23)
- FLT4 (fms related receptor tyrosine kinase 4)
- FOXRED2 (FAD dependent oxidoreductase domain containing 2)
- GALNT14 (polypeptide N-acetylgalactosaminyltransferase 14)
- GMPR (guanosine monophosphate reductase)
- GTF2A1 (general transcription factor IIA subunit 1)
- H2AC14 (H2A clustered histone 14)
- H2BC15 (H2B clustered histone 15)
- HDAC11 (histone deacetylase 11)
- HDAC9 (histone deacetylase 9)
- HERC6 (HECT and RLD domain containing E3 ubiquitin protein ligase family member 6)
- HOXA7 (homeobox A7)
- HSD17B14 (hydroxysteroid 17-beta dehydrogenase 14)
- HSPB6 (heat shock protein family B (small) member 6)
- IL6 (interleukin 6)
- JCAD (junctional cadherin 5 associated)
- KPNA5 (karyopherin subunit alpha 5)
- LIG4 (DNA ligase 4)
- LRRK1 (leucine rich repeat kinase 1)
- LY96 (lymphocyte antigen 96)
- LYL1 (LYL1 basic helix-loop-helix family member)
- MAP1S (microtubule associated protein 1S)
- MAP3K7CL (MAP3K7 C-terminal like)
- MAP9 (microtubule associated protein 9)
- MCM9 (minichromosome maintenance 9 homologous recombination repair factor)
- MFHAS1 (multifunctional ROCO family signaling regulator 1)
- MFSD6 (major facilitator superfamily domain containing 6)
- MINDY3 (MINDY lysine 48 deubiquitinase 3)
- MRNIP (MRN complex interacting protein)
- MUC3B (mucin 3B, cell surface associated)
- NABP1 (nucleic acid binding protein 1)
- NFIX (nuclear factor I X)
- NPY1R (neuropeptide Y receptor Y1)
- OR7E47P (olfactory receptor family 7 subfamily E member 47 pseudogene)
- OVGP1 (oviductal glycoprotein 1)
- P2RY2 (purinergic receptor P2Y2)
- PACS1 (phosphofurin acidic cluster sorting protein 1)
- PALMD (palmdelphin)
- PARM1 (prostate androgen-regulated mucin-like protein 1)
- PCOLCE (procollagen C-endopeptidase enhancer)
- PCOTH (prostate and testis expressed opposite C1QTNF9B and MIPEP)
- PDE8B (phosphodiesterase 8B)
- PKD2L2 (polycystin 2 like 2, transient receptor potential cation channel)
- PLEKHF1 (pleckstrin homology and FYVE domain containing 1)
- PLXNA3 (plexin A3)
- QSER1 (glutamine and serine rich 1)
- RAPGEFL1 (Rap guanine nucleotide exchange factor like 1)
- RAPSN (receptor associated protein of the synapse)
- RIBC2 (RIB43A domain with coiled-coils 2)
- SCHIP1 (schwannomin interacting protein 1)
- SCN1B (sodium voltage-gated channel beta subunit 1)
- SERPINB2 (serpin family B member 2)
- SLC14A1 (solute carrier family 14 member 1 (Kidd blood group))
- SLC3A1 (solute carrier family 3 member 1)
- SPEG (striated muscle enriched protein kinase)
- SPTBN2 (spectrin beta, non-erythrocytic 2)
- SUPT5H (SPT5 homolog, DSIF elongation factor subunit)
- SYNE3 (spectrin repeat containing nuclear envelope family member 3)
- TESK2 (testis associated actin remodelling kinase 2)
- TMEM156 (transmembrane protein 156)
- TMEM53 (transmembrane protein 53)
- TNFSF9 (TNF superfamily member 9)
- TRPV6 (transient receptor potential cation channel subfamily V member 6)
- UBQLN4 (ubiquilin 4)
- UNC119 (unc-119 lipid binding chaperone)
- USP20 (ubiquitin specific peptidase 20)
- VEGFB (vascular endothelial growth factor B)
- ZNF197 (zinc finger protein 197)
- ZNF358 (zinc finger protein 358)
- ZNF552 (zinc finger protein 552)
- ZNF770 (zinc finger protein 770)

Set: ethaverine-6737
